# Increased/decreased drug resistance in SUM149R, JQ1 10 µM

Organism: Homo sapiens
Source: BioGRID ORCS
Library: Liu Human CRISPR Knockout Library (CRISPRn H1 H2, H1/H2) (CRISPRn, knockout, Cas9)
Format: Pool, positive and negative selection
Genes scored: 18460
Analysis: MaGeCK
Hit criterion: Score.1 (Log10 (p-value)) <= -3.0 OR Score.1 (Log10 (p-value)) >= 3.0
Study: Shu S (2020), PMID 32416067

Genes with a negative score are depleted upon KO and represent genes whose loss increases sensitivity to JQ1 in a BBDI-resistant cell line.|Genes with a positive score are enriched upon KO and represent genes whose loss decreases sensitivity to JQ1 in a BBDI-resistant cell line..

Hits (111):
- RBM5 (RNA binding motif protein 5): Log10 (p-value) 5.74
- CEP162 (centrosomal protein 162): Log10 (p-value) 5.59
- CALM2 (calmodulin 2): Log10 (p-value) 5.55
- MRPS14 (mitochondrial ribosomal protein S14): Log10 (p-value) 5.31
- RAN (RAN, member RAS oncogene family): Log10 (p-value) 5.07
- NCAPD3 (non-SMC condensin II complex subunit D3): Log10 (p-value) 4.85
- SPATA13 (spermatogenesis associated 13): Log10 (p-value) 4.74
- CYP39A1 (cytochrome P450 family 39 subfamily A member 1): Log10 (p-value) 4.65
- HEATR1 (HEAT repeat containing 1): Log10 (p-value) 4.57
- NXF1 (nuclear RNA export factor 1): Log10 (p-value) 4.54
- TMEM100 (transmembrane protein 100): Log10 (p-value) 4.49
- NFS1 (NFS1 cysteine desulfurase): Log10 (p-value) 4.36
- NDE1 (nudE neurodevelopment protein 1): Log10 (p-value) 4.25
- COPG1 (coat protein complex I subunit gamma 1): Log10 (p-value) 4.2
- XKR4 (XK related 4): Log10 (p-value) 4.15
- PACRGL (parkin coregulated like): Log10 (p-value) 4.15
- SERINC1 (serine incorporator 1): Log10 (p-value) 4.07
- RPP30 (ribonuclease P/MRP subunit p30): Log10 (p-value) 3.97
- SETD4 (SET domain containing 4): Log10 (p-value) 3.94
- CTNNBL1 (catenin beta like 1): Log10 (p-value) 3.93
- RPL8 (ribosomal protein L8): Log10 (p-value) 3.8
- TBCD (tubulin folding cofactor D): Log10 (p-value) 3.75
- ENKD1 (enkurin domain containing 1): Log10 (p-value) 3.64
- CHCHD7 (coiled-coil-helix-coiled-coil-helix domain containing 7): Log10 (p-value) 3.62
- ELOA (elongin A): Log10 (p-value) 3.59
- TFB1M (transcription factor B1, mitochondrial): Log10 (p-value) 3.57
- GAK (cyclin G associated kinase): Log10 (p-value) 3.56
- AURKB (aurora kinase B): Log10 (p-value) 3.56
- TMEM132C (transmembrane protein 132C): Log10 (p-value) 3.51
- RSRC2 (arginine and serine rich coiled-coil 2): Log10 (p-value) 3.42
- ANLN (anillin, actin binding protein): Log10 (p-value) 3.42
- CHD2 (chromodomain helicase DNA binding protein 2): Log10 (p-value) 3.41
- PDCD10 (programmed cell death 10): Log10 (p-value) 3.4
- OR6C3 (olfactory receptor family 6 subfamily C member 3): Log10 (p-value) 3.39
- PSPC1 (paraspeckle component 1): Log10 (p-value) 3.38
- PRPF3 (pre-mRNA processing factor 3): Log10 (p-value) 3.37
- DTYMK (deoxythymidylate kinase): Log10 (p-value) 3.34
- EPB41L5 (erythrocyte membrane protein band 4.1 like 5): Log10 (p-value) 3.33
- NSMCE2 (NSE2 SUMO ligase component of SMC5/6 complex): Log10 (p-value) 3.32
- CENPL (centromere protein L): Log10 (p-value) 3.29
- PGBD1 (piggyBac transposable element derived 1): Log10 (p-value) 3.25
- EFR3A (EFR3 homolog A): Log10 (p-value) 3.23
- KIF2C (kinesin family member 2C): Log10 (p-value) 3.21
- COPS2 (COP9 signalosome subunit 2): Log10 (p-value) 3.18
- WWP2 (WW domain containing E3 ubiquitin protein ligase 2): Log10 (p-value) 3.18
- GPKOW (G-patch domain and KOW motifs): Log10 (p-value) 3.17
- RYK (receptor like tyrosine kinase): Log10 (p-value) 3.17
- NRBP1 (nuclear receptor binding protein 1): Log10 (p-value) 3.12
- SRP72 (signal recognition particle 72): Log10 (p-value) 3.11
- SLC25A1 (solute carrier family 25 member 1): Log10 (p-value) 3.1
- TMEM237 (transmembrane protein 237): Log10 (p-value) 3.08
- MARS1 (methionyl-tRNA synthetase 1): Log10 (p-value) 3.07
- GABRA2 (gamma-aminobutyric acid type A receptor subunit alpha2): Log10 (p-value) 3.07
- ZNF639 (zinc finger protein 639): Log10 (p-value) 3.06
- ADAR (adenosine deaminase RNA specific): Log10 (p-value) 3.03
- CCNK (cyclin K): Log10 (p-value) 3.02
- KIF17 (kinesin family member 17): Log10 (p-value) -3
- QARS1 (glutaminyl-tRNA synthetase 1): Log10 (p-value) -3.02
- MACROD2 (mono-ADP ribosylhydrolase 2): Log10 (p-value) -3.02
- ABCD2 (ATP binding cassette subfamily D member 2): Log10 (p-value) -3.04
- TRAF6 (TNF receptor associated factor 6): Log10 (p-value) -3.05
- IARS1 (isoleucyl-tRNA synthetase 1): Log10 (p-value) -3.06
- CARM1 (coactivator associated arginine methyltransferase 1): Log10 (p-value) -3.1
- ZNF706 (zinc finger protein 706): Log10 (p-value) -3.13
- ABCA5 (ATP binding cassette subfamily A member 5): Log10 (p-value) -3.13
- TMEM87A (transmembrane protein 87A): Log10 (p-value) -3.16
- LRRC34 (leucine rich repeat containing 34): Log10 (p-value) -3.17
- MFN2 (mitofusin 2): Log10 (p-value) -3.18
- GPI (glucose-6-phosphate isomerase): Log10 (p-value) -3.24
- GTF2H2C_2 (GTF2H2 family member C, copy 2): Log10 (p-value) -3.24
- DERL1 (derlin 1): Log10 (p-value) -3.25
- CENPB (centromere protein B): Log10 (p-value) -3.27
- LCTL (lactase like): Log10 (p-value) -3.27
- LDHAL6A (lactate dehydrogenase A like 6A): Log10 (p-value) -3.27
- MIGA2 (mitoguardin 2): Log10 (p-value) -3.3
- NUP107 (nucleoporin 107): Log10 (p-value) -3.32
- CREBBP (CREB binding lysine acetyltransferase): Log10 (p-value) -3.32
- NUP93 (nucleoporin 93): Log10 (p-value) -3.33
- UAP1 (UDP-N-acetylglucosamine pyrophosphorylase 1): Log10 (p-value) -3.34
- ITGB1 (integrin subunit beta 1): Log10 (p-value) -3.36
- RBM48 (RNA binding motif protein 48): Log10 (p-value) -3.41
- CYLC1 (cylicin 1): Log10 (p-value) -3.43
- PRG4 (proteoglycan 4): Log10 (p-value) -3.5
- RNMT (RNA guanine-7 methyltransferase): Log10 (p-value) -3.53
- TTC7A (tetratricopeptide repeat domain 7A): Log10 (p-value) -3.54
- TFAP4 (transcription factor AP-4): Log10 (p-value) -3.56
- TUBD1 (tubulin delta 1): Log10 (p-value) -3.57
- CAP1 (cyclase associated actin cytoskeleton regulatory protein 1): Log10 (p-value) -3.57
- GTF2H5 (general transcription factor IIH subunit 5): Log10 (p-value) -3.59
- INTS7 (integrator complex subunit 7): Log10 (p-value) -3.68
- DPH5 (diphthamide biosynthesis 5): Log10 (p-value) -3.7
- PRKDC (protein kinase, DNA-activated, catalytic subunit): Log10 (p-value) -3.71
- TRADD (TNFRSF1A associated via death domain): Log10 (p-value) -3.72
- GTF2F2 (general transcription factor IIF subunit 2): Log10 (p-value) -3.74
- CENPH (centromere protein H): Log10 (p-value) -3.81
- PUDP (pseudouridine 5'-phosphatase): Log10 (p-value) -3.83
- TAF5 (TATA-box binding protein associated factor 5): Log10 (p-value) -3.84
- RBCK1 (RANBP2-type and C3HC4-type zinc finger containing 1): Log10 (p-value) -3.88
- DHX15 (DEAH-box helicase 15): Log10 (p-value) -3.92
- YEATS4 (YEATS domain containing 4): Log10 (p-value) -3.93
- MIS18A (MIS18 kinetochore protein A): Log10 (p-value) -4.2
- GOLGA6L4 (golgin A6 family like 4): Log10 (p-value) -4.23
- ACTL8 (actin like 8): Log10 (p-value) -4.37
- DPAGT1 (dolichyl-phosphate N-acetylglucosaminephosphotransferase 1): Log10 (p-value) -4.49
- DR1 (down-regulator of transcription 1): Log10 (p-value) -5.41
- NELFB (negative elongation factor complex member B): Log10 (p-value) -6.11
- SEPSECS (Sep (O-phosphoserine) tRNA:Sec (selenocysteine) tRNA synthase): Log10 (p-value) -6.59
- INTS6 (integrator complex subunit 6): Log10 (p-value) -6.59
- CDK4 (cyclin dependent kinase 4): Log10 (p-value) -6.59
- BRD2 (bromodomain containing 2): Log10 (p-value) -6.59
- SLC35A1 (solute carrier family 35 member A1): Log10 (p-value) -6.59

Cells: SUM149R (Breast Cancer Cell Line)
Setup: Drug Exposure, 5 Passages, JQ1 10 µM
Phenotype: response to chemicals
